GSE110341_1_v_0_lmna_mouse
Mus musculus (genes given as human orthologs), Harmonizome dataset RummaGEO Gene Perturbation Signatures

strain background c57bl/6 age post natal day 14 /variation wt heart vs strain background c57bl/6 age post natal day 14 /variation lmna knockout heart (RummaGEO, )

Study: GSE110341
Link: https://rummageo.com/term-search?q=GSE110341
Set type: gene perturbation
Association: gene-gene perturbation associations by differential expression of genes across RNA-seq samples from NCBI GEO
Measurement: gene expression by RNA-seq

Increased expression (98):
EPHX1 MYL4 THBS1 NR4A3 HSPB1 PERP KRT18 SCARA3 RASGEF1B PSAT1 CDO1 PXDC1 COL2A1 AHSG GCGR AGTR2 TIMP1 NFASC RHOU PLCXD2 PLVAP ENPP6 DUSP5 IGF2 TNMD
QTMAN FMOD CMTM1 RAB3B CACNA2D2 NRG1 CILP2 PHLDA3 MYCBP2 COL9A1 PRKAR1A FOXC2 PDLIM3 MMP2 SLC18A1 UNC80 GRINA SLIT3 WBP2 MYL7 SLC6A6 ERF NR4A2 CAPNS1 CYP4B1
ETV5 RPP25 IFRD1 TGM6 SERPINE1 ALOX15B SGK1 PLAGL1 APOD HAMP RASGEF1A UCMA MAFF FTL CCN2 PIGT PRSS35 FRMPD1 RSPO3 SLC3A2 RBM46 KRT8 LOX ENC1 RTN4
CDH11 ZYX CCN5 SLC24A2 DPYSL3 NCKAP1 DIRAS1 ABI3BP DKK3 TBX20 COL12A1 DPEP1 F2R ECRG4 WNT9B BAIAP2L2 SLCO4A1 SFRP2 CD207 PER1 RBM3 TMBIM1 HAO1

Decreased expression (93):
AASDH, ACAD11, AFG1L, AGL, AKAP5, AKR1B1, AKR1E2, ANK2, ANKRD35, ART1, ASB10, ATP2A2, BCKDHB, BCS1L, CACNA1S, CARS2, CEP85, CHID1, COQ3, CPT2, CRYBA4, CUX2, DCAF11, DDO, DELE1,
DLST, DNAJA3, DRC8, FAM81A, FBLIM1, FHL2, FNDC5, FYCO1, GNPAT, GPAM, GPT2, HK2, INTU, ITGA1, ITGA9, ITGB6, IVD, KBTBD13, KCND2, KLHL33, KRT222, KY, LMNA, LRAT, LRBA,
LRRC14B, LRTM1, MAP3K20, MDGA1, METRN, MGME1, MICOS10, MME, MRPL39, MRPS25, MRRF, MSRB2, MTX3, MYCT1, NCBP2, NDUFS1, PC, PCCA, PDP2, PLAAT1, PPP1R12B, PTGR2, RANGRF, RHBDL3, RIDA,
RPS3A, RTN4IP1, RXRG, SERPINH1, SLC25A11, SLC36A2, SRRM4, ST3GAL3, ST8SIA4, TAF11, TANGO2, TIMM21, TIMMDC1, TMEM25, TUBD1, TXN2, UQCC1, USP13
